# Rifampin-99 mg/kg in CMC-Rat-Kidney-5d

Organism: Rattus norvegicus
Source: Enrichr library DrugMatrix
Set type: genes differentially expressed in rat or human cells and tissues after a compound
Resource: https://ntp.niehs.nih.gov/drugmatrix/

Up-regulated or higher (283):
Tmed7, Adipor2, Ppp4r3a, Ube2b, Papola, Dusp2, Myo9a, Hrg, Cnot8, Cideb, Cisd2, Oxr1, Mef2a, Bmpr2, Rcor1, Adora3, Sars1, Ddx6, Pgap6, Nptxr, Acsl1, Glod5, Tceal9, Mgat3, Palm2akap2,
Kmt2e, Agtrap, Baat, Ednrb, Jade1, Pcmtd1, Enpep, Ccdc86, Camk2g, Mecom, Ak3, Src, Pcmtd2, Ppp3ca, Cdc50a, Rpl23, Cyp1a1, Nt5e, Anp32a, Cxxc5, Rrp7a, Sult2a2, Dst, Pals1, Txnip, Gda,
Zfp462, Sert1, Cdc42, Nf1, Mtdh, Nlgn2, Capn15, Rbms3, Abcc1, Top1, Tsn, Wdr36, Clcn1, Abi1, Magt1, Chst10, Rpp14, Asxl1, Cstb, Copz1, Slc25a4, Csde1, Alcam, Calb1, Tmem205,
Bckdhb, Park7, Spon1, Gapvd1, Plpp3, Pkd2, Ceacam9, Dyrk2, Slc7a9, Rbsn, Vapb, Nucks1, Fst, Cpne3, Mpp1, Slk, Pld2, Pum1, Msl2, Tpp1, Dusp7, Ghdc, Ints13, Dnajc3, Gpr21,
Zbtb7a, Mrps5, Mxd4, Cdk19, Prelid1, Mag, Popdc2, Lamp2, Bmpr1a, Cd47, Stat3, Klf7, Ddx27, Inhbe, Creg1, Hrk, Qki, Pdia3, Isg20l1, Pdlim5, Rnls, Gpha2, Slc4a1, Msi2, Cldnd1,
Cdkn1c, Papss1, Ddx24, Pabir1, Enpp1, Paics, Zfp36l1, Hao2, Ahdc1, Mtmr9, Mrpl45, Pgap2, Tacr1, Usp2, Dapk1, Hmga2, Sc5d, Ces1c, Dcn, S100b, Ndufb11, Mmp2, Erg, Wdfy1, Igfbp5,
Rbbp7, Pts, Clp1, Pdp2, Srrm2, Vdr, Mapre1, Tsc22d2, Clic2, Ybx1, Rnf166, Dgkg, Ttc9c, Rhoa, Mrpl18, Hipk2, Cavin1, Map3k12, Agxt2, Fyttd1, Prpsap2, Atp2b1, Selenow, Casr, Ccnt2,
Espn, Tspyl4, Tsc22d4, Pecr, Prkaa2, Alpk3, Tln2, Trappc5, Etv5, Rai14, Kdm5b, Secisbp2l, Rbm25l1, Abcc4, Atp6v1c1, Bsg, Klf6, Muc17, Sertad2, Nfib, Bcr, Maf, Syt17, Tnf, Myo9b,
Avpr2, Brd2, Lman1, Id2, Uty, Echs1, Fth1, Glul, Perp, Irf2bpl, Ctsl, Galnt2, Papolb, Eif3a, LOC682217, Tor1aip1, Dao, Atp5f1a, Banf1, Lage3, Pxmp4, Adap2, Hip1, Yme1l1, Ppargc1a,
Vps51, Uap1l1, Sod2, Slc25a52, Faap24, Nup214, Galm, Trrap, Zdhhc20, Mgll, Atp6v1a, Gpatch8, Atp5f1c, Cul3, Trio, Ddc, Desi2, Stt3b, Arhgef12, Gclc, Rpsa, Med1, Mrpl43, Bach1, Kmt5a,
Serpini2, Psma4, Akap4, Tcf4, Scn4a, Itm2c, Add3, Prlr, Rabl6, Nr2f2, Slc4a4, Kcna2, Marcks, Eps8, Wbp1l, Hand1, Gdi2, Tns1, Lrp6, Wdr37, F5, Wipf1, Klf9, Tmed9, Cpd,
Abtb2, Camk2n1, Ube2g1, Npm1, Foxa3, Cyp26b1, Hectd1

Down-regulated or lower (317):
Pbld1, Prpf6, Slc25a3, Clk4, Eif5, Acadl, Ccn2, Klk1b3, Pyroxd2, Pccb, Osgin1, Mrps16, Xylb, Galnt11, Ndufb10, Xpo7, Eef2, Pgk1, Gnb1, Cisd3, Acss2, Prdx2, Ugdh, RT1-Da, Hspe1,
Glyr1, Diaph1, Cnn3, Btbd1, Cib1, Tmem252, Eif4g2, Bri3, Col6a3, Srsf5, PTHR1, Trak1, Abca2, Immt, Plau, Plpbp, Oxa1l, Rps11, Fmo1, Tsc22d1, Psmd2, Tprg1l, Acaa2, Itpa, Sptbn1,
Trappc6a, Ninj1, Myh9, C18h18orf32, C13h1orf115, Rps15, Atrnl1, Akr7a3, Fuom, Hdac6, Dcxr, Stmn1, Nedd8, Trim28, Micos10, Mdh2, Rpl10, Haao, Churc1, Mbd3, Etnk1, Bag1, Lamp1, Atp6ap2, Idh3g,
Chkb, Apoe, Rnasek, Herpud1, Akt1, Nnt, Psmb7, Tbca, Nat8f3, Tff3, Rin2, Dnpep, Psme1, Mesd, Mrps35, Guk1, Vdac2, Puf60, Tmem223, Sgta, Ethe1, Mrps23, Cox7b, Slc3a1, Gsta2,
RGD1564906, Grhpr, Gss, Sod1, Hspa8, Bckdk, Ldha, Prdx1, Tomm22, Sdcbp, Snw1, Dpp4, Coa5, Psmd3, Hmgn1, Npc2, Slc22a18, Cnpy3, Plbd2, Cnppd1, Cops9, Fam20c, Pnrc1, Gabarap, Calm2,
Snx3, Slc22a2, Cyb5a, Pnrc2, LOC103690178, Mrfap1, Selenbp1, Rps3a, Ldhal1, Csrp1, Akr1a1, Grpel1, Pnpla2, Samm50, Araf, Epcam, Tmlhe, LOC690109, Furin, Mrpl28, Slc6a18, RGD1561181, Ip6k1, Cisd1, Serping1,
Taldo1, Tpt1, Khk, Gstt3, Iah1, Sub1, Mif, Kiaa1191, Acadvl, Rpl6, Rps10, Dync1li2, Pck1, Acy1, Uso1, Scamp2, Wbp2, Dio1, Upb1, Hsbp1, Ap2m1, Tst, Sccpdh, Acox1, Rab17,
Lrp2, Lrpap1, Nek7, Map4k3, Aspg, Armc10, Pgam1, Ndufb5, Rbis, G6pc1, Ezr, Cltc, Flna, Nfe2l2, Cela1, Aldh6a1, Cd74, Cbs, Calm3, Depp1, Cotl1, Ahcy, Cuta, Msrb1, Tmem50a,
Rida, Psmc4, Rbm39, Mrps33, Anpep, Skap2, Lamtor1, Txndc15, Acad8, Rnf19a, Vps29, Slc25a25, Gpx3, Ankrd13c, Btg2, Slc38a2, Tpcn1, Kmt2b, Phpt1, Atp1b1, Cxcl12, Ppp1cb, C1qbp, Spp2, Cox19,
UGT1A6, Rpl29, Esd, Krt7, Gyg1, Pitpnb, Gstp1, Fxyd2, Kdelr1, Sumo3, Jagn1, Atp5po, Thap3, Tln1, Pttg1ip, Cyp2e1, Ctbp1, Slc19a1, Sparc, Cmbl, Ltbp4, Psat1, Plac8, Serp1, Glb1,
Per1, Apcs, Chd8, Slc6a8, Aadat, Acadm, Defb1, Lrpprc, Cryz, Rarres2, Cox5a, Kat2b, Rnps1, Gadd45a, Cltrn, Rps8, Ndufa5, Rack1, Ibsp, Atp5mc3, Xylt1, Rps19, Tagln2, Rab29, Atp5mc1,
Ndrg1, Prph, Gc, Polr2f, Wfdc2, Anapc5, Decr1, Prkg2, Zfp36, Sdhb, Plcg1, Tmem150a, Gamt, Rtl8a, Dusp3, Slc37a4, Eif4a1, Thnsl2, Ankib1, Nisch, Hebp1, Hbs1l, Sdf4, Cmtr1, Cd63,
Ndufs7, Hcfc1r1, Nme2, Nherf1, Acp5, Pmpca, Slc22a1, Alkbh3, Kank1, Vdac3, Rps6, Ndufb8, Ctsh, Rps17, Gclm, Odc1, Hexa
